# rosiglitazone rattus norvegicus skeletal muscle gds3850 chdir

Organism: Rattus norvegicus
Source: Enrichr library Drug Perturbations from GEO 2014
Set type: genes differentially expressed after treatment with a drug or compound
Resource: http://www.ncbi.nlm.nih.gov/geo/

Up-regulated or higher (89):
Art3, Zfand5, Mef2c, Col3a1, Cmya5, Mss51, Hspb6, Bnip3, Acadm, Oaz1, Acadl, Tnni1, AA848821, Fabp3, Park7, Tpm1, Gpi, Atp5pf, AI170687, Dcaf6, Sh3bgr, Mgp, Sparc, Mybpc1, Hspb7,
Col1a2, Tmod1, Rbm3, mt-Co1, Dcn, Vim, Myl12a, Pdlim3, Csrp3, Chchd10, Eif4a2, AI410099, Trdn, Atp5pb, Nrap, Rps8, Retreg1, Pygm, Mb, Pde4dip, Eif2s2, Pdlim5, Aqp1, Fbp2, Cox4i1,
Klf9, Col1a1, Pkm, Hbb-bt, Gnas, Klhl41, Ldb3, Hbbl1, Ube2d1, Nek7, AA799471, Sqstm1, Gsn, Scn1b, BM390528, Ndrg2, Coa5, Trim63, Nexn, Atp1a2, Tcp1, Mgst3, Ogdh, Pfkm, Mybpc2,
AW524563, Synm, Cs, Asb2, Isca1, Tsc22d3, Hbb-b1, Tfrc, Scn4b, BM384301, Phkb, AI045848, Ryr1, Mylk2

Down-regulated or lower (100):
- AA892765
- Actb (actin, beta)
- Actg1 (actin, gamma 1)
- Actn3 (actinin alpha 3)
- AI044427
- AI600042
- Aldoa (aldolase, fructose-bisphosphate A)
- Atp2a1 (ATPase sarcoplasmic/endoplasmic reticulum Ca2+ transporting 1)
- Atp2a2 (ATPase sarcoplasmic/endoplasmic reticulum Ca2+ transporting 2)
- Atp5f1e (ATP synthase F1 subunit epsilon)
- Atp5mg (ATP synthase membrane subunit G)
- Atp5po (ATP synthase peripheral stalk subunit OSCP)
- Ca3 (carbonic anhydrase 3)
- Calm2 (calmodulin 2)
- Cd36 (CD36 molecule)
- Ckm (creatine kinase, M-type)
- Clu (clusterin)
- Cox7b (cytochrome c oxidase subunit 7B)
- Csde1 (cold shock domain containing E1)
- Cycs (cytochrome c, somatic)
- Dhrs7c (dehydrogenase/reductase 7C)
- Dusp1 (dual specificity phosphatase 1)
- Egr1 (early growth response 1)
- Fasn (fatty acid synthase)
- Fau (FAU ubiquitin like and ribosomal protein S30 fusion)
- Fhl1 (four and a half LIM domains 1)
- Fth1 (ferritin heavy chain 1)
- Gapdh (glyceraldehyde-3-phosphate dehydrogenase)
- Glul (glutamate-ammonia ligase)
- Gpx1 (glutathione peroxidase 1)
- H3f3b (H3.3 histone B)
- Hmgb1-ps33 (high-mobility group box 1, pseudogene 33)
- Hspd1 (heat shock protein family D (Hsp60) member 1)
- Idh2 (isocitrate dehydrogenase (NADP(+)) 2)
- Klf2 (KLF transcription factor 2)
- Ldhb (lactate dehydrogenase B)
- LOC257642
- Cox6b1 (cytochrome c oxidase subunit 6B1)
- Lpl (lipoprotein lipase)
- Masp1 (MBL associated serine protease 1)
- Mgst1 (microsomal glutathione S-transferase 1)
- Mpc1 (mitochondrial pyruvate carrier 1)
- mt-Nd1 (NADH dehydrogenase 1, mitochondrial)
- mt-Nd3 (NADH dehydrogenase 3, mitochondrial)
- Mybph (myosin binding protein H)
- Myh2 (myosin heavy chain 2)
- Myh7 (myosin heavy chain 7)
- Myl1 (myosin, light chain 1)
- Myl2 (myosin light chain 2)
- Myl3 (myosin light chain 3)
- Ndufa3 (NADH:ubiquinone oxidoreductase subunit A3)
- Ndufb5 (NADH:ubiquinone oxidoreductase subunit B5)
- Ndufv2 (NADH:ubiquinone oxidoreductase core subunit V2)
- Oxct1 (3-oxoacid CoA transferase 1)
- Pgam2 (phosphoglycerate mutase 2)
- Pgm1 (phosphoglucomutase 1)
- Pkia (cAMP-dependent protein kinase inhibitor alpha)
- Ppp1r3c (protein phosphatase 1, regulatory subunit 3C)
- Ppp2r5a (protein phosphatase 2, regulatory subunit B', alpha)
- Rbp7 (retinol binding protein 7)
- Retsat (retinol saturase)
- Rpl11 (ribosomal protein L11)
- Rpl18a (ribosomal protein L18A)
- Rpl19 (ribosomal protein L19)
- Rpl27a (ribosomal protein L27A)
- Rpl31 (ribosomal protein L31)
- Rpl32-ps3 (ribosomal protein L32, pseudogene 3)
- Rpl3l (ribosomal protein L3-like)
- Rpl5 (ribosomal protein L5)
- Rpl7 (ribosomal protein L7)
- Rplp0 (ribosomal protein lateral stalk subunit P0)
- Rps11 (ribosomal protein S11)
- Rps15a (ribosomal protein S15a)
- Rps16 (ribosomal protein S16)
- Rps27a (ribosomal protein S27a)
- Rps28 (ribosomal protein S28)
- Rps29 (ribosomal protein S29)
- Rps3 (ribosomal protein S3)
- Rps4x (ribosomal protein S4, X-linked)
- Rps6 (ribosomal protein S6)
- Scd (stearoyl-CoA desaturase)
- Sdha (succinate dehydrogenase complex flavoprotein subunit A)
- Sdhb (succinate dehydrogenase complex iron sulfur subunit B)
- Smpx (small muscle protein, X-linked)
- Sod1 (superoxide dismutase 1)
- Tcea3 (transcription elongation factor A3)
- Thrsp (thyroid hormone responsive)
- Timm23 (translocase of inner mitochondrial membrane 23)
- Tmsb4x (thymosin beta 4, X-linked)
- Tnni2 (troponin I2, fast skeletal type)
- Tnnt3 (troponin T3, fast skeletal type)
- Tpt1 (tumor protein, translationally-controlled 1)
- Ttn (titin)
- Ubb (ubiquitin B)
- Ube2b (ubiquitin-conjugating enzyme E2B)
- Uqcr11 (ubiquinol-cytochrome c reductase, complex III subunit XI)
- Uqcrfs1 (ubiquinol-cytochrome c reductase, Rieske iron-sulfur polypeptide 1)
- Uqcrh (ubiquinol-cytochrome c reductase hinge protein)
- Ybx3 (Y box binding protein 3)
- Zfp36l1 (zinc finger protein 36, C3H type-like 1)

Study: GDS3850
